Organism: Mus musculus
Source: Enrichr library RNAseq Automatic GEO Signatures Mouse
Set type: genes differentially expressed between conditions of a GEO RNA-seq study

Up-regulated or higher (250):
4930431P19Rik Abcb1b Acsbg1 Adar Adck2 Adprm Agpat3 Alcam Ankrd11 Ap3m2 Aplp2 Apol7e Ar Arhgap30 Arhgap31 Arhgap45 Arid3a Arid5a Arid5b Armcx3 Atg2a Atp10d Atp8a2 Atxn7 B3galt5
Baz2b BC094916 Bcl7a Brwd1 Calcoco1 Ccdc30 Ccl5 Ccm2 Ccr2 Ccr5 Ccsap Cd27 Cd274 Cd5 Cd6 Cd80 Cdk8 Cep164 Cep295 Cep63 Cers4 Chd6 Chst2 Chuk Clcn4
Clec2d Clk1 Clspn Cox17 CR936839.1 Crb1-ps Cxcr3 Dcun1d4 Dennd1c Cit Elf4 Epha5 Epsti1 Eri2 Evi2 Exoc1 Fam76b Fancg Farp1 Fasl Fbxl2 Fhip1b Fmr1 Gab3 Gbp8
Gfi1 Ggnbp2 Gins2 Gm12435 Gm13991 Gm14391 Gm20605 Gm20689 Gm28906 Gm4617 Gm6139 Gmip Got1 Gpatch2 Gpr174 Gpr183 Gpx4 Gripap1 H2-T10 Heatr9 Herc6 Hnrnpdl Hpgds Hyal1 Ifi206
Ifi213 Ifi27l2a Ifih1 Ifit1bl1 Ifnar2 Ikbke Irf9 Itga3 Itgal Itgb3 Itgb7 Jakmip1 Kif21b Lamtor5 Lat Lax1 Leprot Lilrb4b Lime1 Lmbr1l Lmnb1 Lmtk3 Lpar6 Lrp8 Lyst
Mapkapk5 Mast4 Mau2 Mest Mettl21a Mink1 Mknk1 Mkrn2 Mmachc Mndal Mphosph9 Mprip Mx1 Myg1 Myo3b Myo9b Naa16 Nbr1 Ncoa5 Ndufa3 Nfat5 Nif3l1 Nin Nlrc5 Nod1
Nrp1 Nsmaf Oas1a Oxsr1 Pde7a Phtf1 Pias4 Plod2 Polr3c Ppfibp1 Ppil2 Ppp1r12a Ppp1r15a Prdm1 Prkca Prkcz Prr13 Prrt1 Psmb9 Pstpip1 Ptbp2 Ptges3l Racgap1 Rasgrp2 Retreg3
Rnf144a Rnf170 Rnf216 RP23-281F13.1 Rtp4 Rusc1 Samd9l Samhd1 Sap18 Sash3 Sat1 Scyl3 Sdcbp2 Serpinb6b Sgip1 Sirt7 Slamf1 Slc25a44 Slc28a2 Slc4a7 Slc50a1 Slfn2 Slfn8 Smpd2 Snx20
Spg7 Srrm2 Srxn1 Ssh3 Stard5 Stat2 Stk38 Stx12 Sult2b1 Syne1 Syne2 Sys1 Tanc2 Tbc1d10c Tbc1d14 Tcirg1 Tecpr1 Tle3 Tmem234 Tnfrsf13b Tnnt3 Tpm1 Tpm3-rs7 Trak1 Trim12c
Trp53inp1 Trub2 Tsc1 Ubp1 Ubr2 Uhrf2 Usp48 Vamp8 Wdr31 Wdr90 Wipi2 Xaf1 Ywhaq-ps3 Zbed6 Zdhhc17 Zfp1007 Zfp345 Zfp707 Zfp831 Zfp862-ps Zfp945 Zgpat Zkscan3 Zkscan7 Zup1

Down-regulated or lower (250):
Eef1a1, Cops7a, Fdps, Ifitm1, Hspa9, Anxa2, Chn2, Gys1, GM17535, Ganab, Lgals9, Rps6ka3, Eif1a, Sik1, Kcnj8, Ctla2b, Efr3a, Il12rb2, Tm2d1, Sephs1, Tsc22d3, Klf6, Nedd4, Ptp4a3, Gm13456,
Hspa5, Papola, Gm13136, Pip4k2a, Rpf2, Rps5, Fndc3a, Ppp3cb, Arap2, Srgap3, mt-Nd6, Egr3, Cotl1, Actg1, Gzmc, Tkt, Itch, Fndc3b, Ube2q2, Rrp12, Adrb1, Nek6, Myc, Cerk, Gspt1,
Idi1, Naa25, Cyp51, Lrrk1, Rnf19b, Rab3ip, mt-Nd5, Ctla2a, Hycc1, Cdc50a, Pebp1, Kras, Mpc1, Larp4, Gnai3, Gm15500, Srebf2, Capza2, Ptma, Rpl21-ps3, Ccnh, Vars1, Skil, Gsap, Frmd4a,
Hnrnpf, Mef2a, Cct8, Tnfrsf9, Nop58, Dcaf7, Mrfap1, Mt1, Tgfb1, Cntn1, Itih5, Eif3m, Rps2-ps10, Vdac3, Ssbp3, Rpl15-ps2, Adgrg5, Cct5, Ddx21, Sqle, mt-Nd4l, mt-Cytb, Klre1, Eif3c, Rpl8,
Klrk1, Katnip, Trgv2, Inpp4b, Ccnd2, Prmt1, Npc1, Anapc15, Satb1, Tagln2, Pank3, Tpt1, Hmgcr, Aen, Snrpert, Vipr2, St8sia1, Irf2bp2, Dkkl1, Iqsec1, Ikzf2, Katnal1, Gm2a, Amt, Rhoh,
Gm10108, Msmo1, Ythdf2, Gm17087, Fam174b, Trgc2, Uba6, Tbc1d2b, Zfp629, Mt2, Zfp318, U2af1, Utp6, Oxct1, Tjp1, Pa2g4, Acrv1, D630039A03Rik, Slc39a4, Tex2, Gm8927, Bmp2k, Ccdc102a, Spry2, Gm15801,
Tnfrsf10b, Bhlhe40, Glud1, Zfp800, Ldlr, Gadd45b, P2ry14, Styk1, Camk4, Rbpj, Mtpn, Hmga1b, Trav5-4, Cables1, Usp24, Mical3, Rap2a, Il2ra, mt-Nd2, Litaf, mt-Nd4, Add3, Cebpz, Lrrc8c, Kcnc1,
Prkar2a, Hmgcs1, Cnnm2, Ccl1, mt-Nd1, Ifitm3, Ptpn6, Abcb9, Sc5d, Pik3ap1, Gm9797, Cse1l, Klf7, Spcs3, mt-Atp6, Filip1l, F2rl1, Rpl21, Gpr34, Rpl4, Cd8b1, Jdp2, Arnt2, Trav21-dv12, Rab1a,
Cish, Arf6, Filip1, Ube2j1, Dyrk3, Tent4a, Ifitm2, Pkn2, Ptges3, Septin11, GM21738, Slc30a1, Gm8783, Sema6d, Trmt10c, Ugcg, Ccr8, Alpk2, Serinc3, Caprin1, Rps6, Trdc, Gpd1l, Pde4a, Nrip1,
Ehd1, 1810030O07Rik, Cad, Klf10, H3f3a, Tyw5, Mvb12b, Ctnnd2, Pak2, Swap70, Eprs1, Arhgap35, Ccdc86, Xcl1, Sfr1, Tmod3, Actb, Cep170, Bcl2, Ppp1r3b, Ftsj3, Erap1, Ubqln1, Gm12346, Ywhaq

Gene list: Tcr Affinity Resident Virus GSE130609 1
Study: GSE130609
